Organism: Homo sapiens
Source: Harmonizome dataset CM4AI KOLF21J CRISPRi Gene Perturbation Atlas
Set type: gene perturbation
Association: gene-gene perturbation associations by differential expression of gene A following perturbation of gene B
Measurement: gene expression by RNA-seq

Increased expression (373):
PLPP6 SNCB PLB1 PLAT TAS2R31 NEURL2 CAMKK1 ACSM3 CCDC102B MCMDC2 NPHS1 CDH15 RPF1 ZNF624 LMOD3 BCO2 CYC1 RNF128 OLIG1 CEBPD SLC2A4 CASKIN1 RBM11 ARL14EP ZNF671
FER1L5 CCDC160 NR1I2 ZNF669 ENKD1 DTX1 SYNE1 RSPH14 KIF9 ZNF469 APOLD1 NPIPB11 ANGPTL4 FXYD2 EPOR LEFTY2 B3GALT2 BRME1 IL6R SAXO4 HSBP1L1 FCHSD1 CENPVL3 NBPF20 CLBA1
TOR3A SLCO5A1 SNRPA1 MPP1 VPS37A INSL6 ROBO2 LSM1 BEGAIN CAMK1G CCN1 AQP11 CPAP UGDH PRPF19 ABITRAM PCGF1 ABCA2 TMEM106B NCMAP IL11RA CELF6 RPS6KA4 ADAMTS15 HCRTR1
ARPC2 PNRC1 CHRND EHD1 TOR4A C1orf53 LCN12 EGFL6 C1orf52 BTK SLC5A2 SLC5A8 MGAM2 TPM1 SLC5A9 C9orf153 B3GALT4 AKR1C1 OSBPL7 UCP1 RCSD1 C19orf38 TCL1A MID2 CEP295NL
FCRL5 FSD2 SNAP29 MANSC4 SUSD2 LMO7 GJB3 ANKEF1 HES4 SERPINE3 DNALI1 AADACL3 VDR FRMD1 CA2 VSTM2B NDUFA8 TMEM191C TMEM100 COL8A2 CSNK2A2IP EFNB1 MCHR2 LTB4R2 AANAT
PNLIPRP2 MYH2 BNC1 DUSP2 OR6F1 PAPOLB LOC124901872 MYEOV RANGRF RAB32 ADORA2A FCAMR ELFN1 GNGT2 JCAD CSP2 C19orf85 PNMA8C LINC02798 H2BC8 MINDY4B CFAP90 TMEM272 ACP4 TMEM121B
CFAP20DC CCDC163 CFAP418 MINAR1 ODAD1 STYXL2 LAMA4 ABCA8 GATA2 GAPDHS CCR6 CLEC3A PARK7 CLDN5 TMIE ZFP28 PTPRH RHOXF2 DDX60L TM6SF1 NCAN FAM3D FAM3B HBA2 SCARA3
BICD2 AGT LYSMD1 TBC1D9 FAM133A PCDHGC3 COX8C HID1 C3 PPM1M TACR1 OPLAH XRN1 PIWIL4 FAM186B BBS12 EID3 TOP3A PDZK1IP1 SLCO1B3 FNDC8 KLF2 KLF5 C5orf24 WFDC1
TMEM204 MEGF10-DT NIPAL4 MRAP TNFRSF25 GABRR1 NDNF ENTPD4 TTC9B P2RY11 CCDC181 LRRN3 SOD2 DNAJC18 SCML1 DGCR6 CTF1 KCNK9 PLSCR2 SHOX2 RAD21L1 GHDC TUBA8 EDN3 EDN1
NLRC4 DDX60 SIT1 HSD17B13 ADGRA1 KLHL1 ANKRD65 HSPA1L MYADM ZCCHC18 TTC17 FAT2 DPH2 CSF1R IGSF10 HPCA ZNF658 INSL3 ERVV-2 HFE ABI3 CDC42EP1 PPP1R26 PLA2G6 SMPD2
BHLHA15 SEC61A1 CCDC172 YBX3 IBSP PENK CEBPA KLK5 AVIL MSR1 CTXN2 VSTM5 MXRA5 SLC4A3 RWDD2B CYP3A5 EPHA5 AMH KBTBD7 SIGLEC10 B4GALNT1 RPGRIP1 MYO15A CCDC170 MOGAT3
SOX30 SERPINC1 KLHL26 C5orf47 ICAM4 MS4A12 SLFN5 IQSEC3 TMEM213 GPRC5A AGBL4 PSMA7 ZNF829 SLCO1C1 C22orf23 PADI3 ADAM21 ANXA9 GALP FXYD3 NWD1 LGALS9 ACOT12 TAS2R19 BFSP1
HYPK ATP8B4 MROH6 DCHS2 NR4A3 MAFA GRM2 SNAI1 BTBD18 IL23A LHX1 DNAH2 RAMP1 ARGFX LY6G5C LRRC39 ZNF385B HECW2 WFDC8 SLC5A5 PEX11A ARMCX3 AZIN2 ADIRF SLC30A10
MST1 KCNJ13 GP1BA NBPF8 DISP2 SGMS2 TMEM45B TSKS ZNF365 C17orf107 LRRC32 P2RX7 TFAP2E CWF19L2 OTUD7B CCDC12 MGST1 HTATSF1 NR1D2 ZNF22 SIPA1L3 LUC7L3 RNF44 WWOX ARHGAP18
DKC1 RAB31 COA1 PRKCZ OTUB1 TMEM47 NDUFS3 BEX5 DLGAP2 CDKN3 CXADR SMIM19 MMADHC GNL1 ZNF253 MAPK14 PARD3B CBY1 GATAD2B AKAP9 GSK3B KITLG SPINT2

Decreased expression (231):
PAK5, DTX3, TGDS, ZNF778, PCK2, LNPEP, RALB, CYB5D1, PLEKHH3, ZNF660-ZNF197, PKN1, ADGRG5, EDC4, GOLGA6L9, PRKAR1B, BMF, NUDT12, KIF3C, TTC33, PTCD2, PMS1, SLC29A2, DUS3L, EMID1, BCHE,
GOSR1, SMC6, SCAPER, EPM2A, CD302, PLEKHG4, GNPNAT1, LGALS3, MIER1, FOXL2NB, RECQL5, ZNF451, SLC8A1, TBC1D25, FAM47E, IL1RAP, PKLR, POLR2A, DPYSL2, DHRS2, VEGFA, AXIN2, FAM174A, EXOC8, TTPAL,
ARHGEF28, GJA1, SURF1, ZFP37, POLM, HSF2BP, MMP16, TOP3B, TBL1X, UBE2N, HACL2, PLCL1, RNF122, NEMP1, CDKN2AIP, DSC3, AGAP5, XRRA1, SNX33, SLC8B1, PDLIM3, ATP10B, CIAO3, DYNLT2, KCP,
PLA2G2A, NPIPB2, ADGRL3, H2BC5, C11orf52, SMUG1, H3C8, MRAS, PNCK, PROX1, AVPI1, NEXN, DACT2, ARSA, NBPF15, NEK5, HTRA2, RINT1, GRK5, BEND6, PF4, LRRTM3, FBXW9, TUT1, NSG1,
NELFA, PLA2R1, CDON, GLTP, SYF2, CCNQ, KIF2A, STAT5B, NEU1, SRP68, NR1H2, TSC22D1, B3GALT6, EXOG, COQ10A, FRG1, CETN3, DDX31, PDCL3, ALPK3, NOMO1, MAT2A, SSR2, SEC24D, ZNF141,
ZNF83, RAD54L, TRIM8, RIMKLA, DDX6, SOCS5, NBR1, FOXJ3, NUCLEOLIN, PET100, PRELID2, INTS6, ST8SIA6, ADAMTS12, TET3, TRIM71, GALNT1, UBR2, HYLS1, C2orf92, ZNF461, PCDHB5, ZNF19, STX16, SOX8,
NOL6, RAB3A, IQSEC1, SENP3, ELOF1, ZNF584, TNXB, NLRC3, RUMY4, ANKLE1, DDX51, KRT7, TRIM58, AMER1, DPH1, CNRIP1, C1orf226, FUT2, CFAP298, DAZL, QPCTL, EHHADH, PVR, MYPOP, CHRNE,
HRH3, HEXIM2, PSKH1, CHMP3, SCHIP1, CA8, ETNK1, UBE3D, BCS1L, SLC3A1, CCDC9, AEN, RNF130, ZNF816, CAPN13, GPRIN1, NOS1AP, USP27X, ALG1L2, MEI1, CCM2L, MEF2B, RNASE4, SIK1, TMEM254,
DCUN1D3, CXXC4, LIAT1, GCK, PYGB, HSPA12B, ZBED8, MTHFSD, NAIP, ZNF578, NAALAD2, TOE1, COL13A1, UBE2D3, BOP1, TCN2, SLC3A2, TENT4A, ZFYVE27, COX6B2, STAG2, GHITM, POR, SEPTIN3, TRIM39,
ITPR2, TCAIM, CPLX2, HIPK1, DDHD1, PBX2

Gene list: RPS28
ribosomal protein S28. Ribosomes, the organelles that catalyze protein synthesis, consist of a small 40S subunit and a large 60S subunit. Together these subunits are composed of 4 RNA species and approximately 80 structurally distinct proteins. This gene encodes a ribosomal protein that is a component of the 40S subunit. The protein belongs to the S28E family of ribosomal proteins. It is located in the cytoplasm. As is typical for genes encoding ribosomal proteins, there are multiple processed pseudogenes of this gene dispersed through the genome. [provided by RefSeq, Jul 2008] (NCBI Entrez Gene Database, 6234)
